NEXN
Homo sapiens, Enrichr library LINCS L1000 CRISPR KO Consensus Sigs

Set type: genes differentially expressed after knockdown, knockout, mutation or overexpression of the named gene
Resource: https://maayanlab.cloud/sigcom-lincs/#/Download

Up-regulated or higher (248):
INHBA, HERPUD1, CCDC59, BANP, SMAD7, HSPB8, SAMSN1, ITGBL1, DCN, IPO13, RBMS1, RSAD2, RPS27L, LXN, CXCL9, MLPH, AKR1B1, RSRC2, IL1RAP, WSB1, JMJD6, MX2, CDKN1A, COMP, LOX,
STXBP2, KCNE4, LHFPL2, SLC38A1, EGR1, ZNF706, APOL1, CDKN2A, TMEM243, LY86, SP100, SAMD4A, BTG3, ATP5F1E, TIMP1, SLC39A14, CCN1, ARHGAP29, DUSP6, GFPT2, CYFIP2, PXMP2, MT1F, TNFRSF11B, FAP,
SAT1, HERC6, ACAA1, DDRGK1, COL6A1, DMTF1, COCH, PTX3, PMAIP1, IFIT3, ZNF423, POSTN, ADGRG2, PNN, PHF11, HOMER1, MCUB, BCL2A1, IFI44L, OSBPL10, RBP4, AIM2, TSPAN4, FHL2, OFD1,
HS2ST1, GADD45A, RGS4, THBS2, ATP1B3, DDIT3, MXRA7, IRF7, NNMT, FZD6, IFI6, COL1A2, ASS1, PCNA, EIF4E2, TNFRSF10B, SLC19A2, SP110, HTRA1, HSPA1A, TFF1, RGS10, PCM1, CLEC2B, COL11A1,
PRNP, COL10A1, HGF, HLA-DPA1, CCL19, PSMA7, SLC35G2, TGFB1, MX1, CST1, PAM, LRRC15, SLC20A1, VCAN, MAFB, CXCL10, LRRFIP1, IFI44, TIMP3, COL5A2, ISG20, MRPL18, ADIRF, SLC39A8, LY6E,
GAPDH, COL1A1, CXCL11, LAMB1, TAP1, EVI2A, ELF1, SLC30A1, TYMS, CXCL14, PTPRM, DLC1, PLXNC1, POU2AF1, AHR, KLF2, ANKRD28, LUM, ECM1, GPX7, KRT7, SLC16A4, S100A10, OASL, PARP12,
GLRX2, QPCT, ESF1, TFPI2, SECTM1, ADAMDEC1, COL6A3, COL6A2, COX6A1, LAP3, PROS1, GULP1, SERPINA1, FKBP11, LGALS3BP, S100P, TRIAP1, GCH1, PSMB9, OAS1, PAX5, LY96, LARP6, MT1M, GOLM1,
KRR1, IFI27, GNAS, OLFML3, NRCAM, PLOD2, SLC38A2, PLIN2, CHAC1, HMOX1, WASHC4, NT5E, BAG2, ID1, CTSK, OAS3, NPY1R, ARHGEF2, RGS16, NDUFB2, PFKP, PHYH, MMP11, KANK1, DKK1,
PCDH9, MAST4, EPS8, IFI35, TENT5A, GNG5, MTUS1, SPARC, ITPR3, TNFAIP6, TCTA, UBE2L6, RELB, RHBDF2, GPNMB, TEX10, COPS8, CRISPLD2, SCUBE2, IL6, GLRX, CXCL13, MICAL2, ASPN, PLAAT3,
GNG11, TRIM22, OAS2, MYD88, MXRA5, MAP1LC3B, CCL4, IFIT1, ALOX5, MFAP3L, BTG1, ASAP2, CCL5, ISG15, MATN2, MMP1, PSCA, PRSS23, HERC5, EMP1, HAMP, PLAT, FN1

Down-regulated or lower (243):
ACSM3, ACTG2, ADD2, AK4, ALCAM, ALDH2, ALDH3B2, ALDH7A1, AMPD3, ANOS1, ANXA6, APEX1, AQP3, ARMCX2, ASH2L, ASPH, ATP10D, ATP6V1D, ATP8B4, AURKB, AZU1, BCL11A, BLNK, CASP10, CBX7,
CCNA2, CCNB2, CCNF, CD1A, CD1B, CD1C, CD1E, CD36, CD59, CDC20, CDC42EP4, CDH1, CDH3, CDKN2C, CDS1, CENPF, CES1, CHEK2, CHST1, CKB, CLCN3, CLEC10A, CLNS1A, CLU, COL4A5,
CPOX, CSTF2T, CXCL5, DACH1, DCAF11, DCAF8, DCXR, DDOST, DEPP1, DHCR24, DHCR7, DLGAP5, DLK1, DPAGT1, EEF1A2, EIF3D, EIF3M, EIF5A, ELN, ELOVL6, ENPP2, EPB42, ERBB4, FABP6, FABP7,
FAR2, FCER1A, FEN1, FGFBP1, FGFR3, FOLR1, FOXN3, GAL, GATM, GCA, GCLC, GMPR2, GPM6A, GPR37, GPSM2, GSTA1, GSTA4, HAUS4, HBD, HILPDA, HIP1, HLA-DQA1, HLF, HMBS, HMGB3,
HMMR, HNRNPA0, HSD11B1, HYOU1, IDH2, IL18, IMPA2, IMPDH2, IRF6, JAG2, KIF1B, KIF20A, KIF4A, KLF1, KLHDC3, LBH, LBP, LCN2, LIMA1, LITAF, LMNB1, LMNB2, LRIG1, LTF, M6PR,
MAP2K6, MAP7, MCOLN1, MEX3D, MIPEP, MYCL, NAGA, NCAPD2, NCAPD3, NDC1, NDRG2, NEFH, NES, NFASC, NFE2, NMU, NPIPB3, NR3C1, NTS, NUBPL, NUSAP1, NYNRIN, OLFM4, OXA1L, PAK1,
PBX3, PBXIP1, PDE2A, PDZD2, PDZK1IP1, PEA15, PEG10, PHACTR4, PIP, PON2, PPOX, PPP3CB, PRC1, PRDX2, PRG2, PRKAR2B, PRKDC, PRMT5, PRPF19, PSRC1, PSTPIP2, PTGS2, PTPRZ1, PUF60, PXDN,
RAB11FIP1, RAD23B, RBM3, RBP1, RERE, RGCC, RNF41, RPS5, RRM2, RSL1D1, RTN1, RTN2, RXRA, S100A7, SC5D, SCGB1A1, SEC24C, SELENBP1, SELENOP, SERPINB3, SERPINB4, SERPINB6, SGMS1, SIDT1, SIRT3,
SLC12A2, SLC25A11, SLC27A2, SLC2A4RG, SLC37A4, SLC4A1, SLC6A8, SPON1, SPRED2, SQSTM1, STAT3, SUPT16H, SYNGR3, TACC1, TAL1, TARBP1, TBL1XR1, TFAP2C, THYN1, TK1, TMC5, TMCC2, TMEM168, TNFAIP2, TNIP1,
TPM2, TRMT2B, TUBB2A, TUBB3, TUBB4B, TYRP1, UQCRC2, UROD, VTCN1, VWA5A, WDR7, XK, XPO7, YWHAH, ZNF264, ZNF652, ZSCAN18, ZSCAN31
